Organism: Homo sapiens
Source: Enrichr library L1000 Kinase and GPCR Perturbations
Set type: genes differentially expressed after knockdown, knockout, mutation or overexpression of the named gene
Resource: https://clue.io/

Up-regulated or higher (300):
DUSP1, TPM3, CEP41, RPS2, CYP26B1, ARHGEF9, RPH3A, ZFP69B, IGSF1, ZNF235, PI4K2A, PRELP, CIAO1, ALDH1A3, MMRN2, RING1, APBB1, ZNF468, MYC, NGF, VPS13C, RAF1, LRRC3, GDNF, DLGAP2,
CHD7, PCSK5, IDH3A, SS18L2, PNRC1, SPG11, SF3B3, MS4A4A, LY6G6C, CPNE7, GDF10, VDAC3, RBM3, RTRAF, KIR2DS4, ADH1B, CAMK2G, SETDB1, ATXN8OS, SNCB, SLC1A7, LINC00312, EIF3M, CFLAR, MPIG6B,
STAB1, SECISBP2L, EFCAB6, TAF12, SERPINB10, POLM, CASQ2, FRMPD4, LGALS13, MSL3, MED31, MED17, ZSCAN18, RGS7, SCAMP1, SUPT16H, GEMIN6, ALDH8A1, PCDHGA1, DSTN, LSM14A, COL4A4, STXBP3, SLC38A10, RRP9,
LOC100507164, NEO1, SLF2, UTP6, FTCD, VGLL3, NAT9, AVPR1A, LOC441601, NCF4, FSCN2, FHL5, SCUBE3, XRCC2, PIN1P1, FIG4, TP53BP1, WDR33, PRX, DGUOK, OGA, PLG, ZNF146, PALS2, SNRPN,
RPS23, MED18, SIGLEC1, LCE2B, SLC35A5, HDAC2, PLA2G1B, FARP1, VPS8, SMARCA2, FGF22, PLCB1, BICC1, SOWAHC, CCL25, RAD54B, ADAM22, RRN3P1, KDSR, USP32, COQ6, DMAC2L, COL4A1, NME1, CDKAL1,
RPS3A, PLCH1, MAMLD1, PCDHGC3, DDX50, SCN10A, INTS13, MCPH1, ACTR6, NDUFAF4, USP13, HPX, UCKL1, PDCD11, SPATA6L, LILRA5, RBM12B, LECT2, ZNF143, IRAK3, SPN, COL19A1, AKAP1, KCNK2, COLEC10,
IL10RB, PRMT2, SVEP1, OAZ1, FKBP14, PRMT5, H6PD, ANKRD40, ARHGEF12, DRC3, OR52A1, LINC00652, FAM120C, GIN1, PNPLA4, UBR2, ARHGEF10L, NPVF, ANKH, KRT38, FASTKD2, SDHD, TPD52L2, ATP5F1C, MEAK7,
ATN1, QTRT2, CD3E, ZNF280A, TRPV2, ZNF638, ZNF224, GCA, METTL3, ATP8A1, GPR6, TLR2, METTL25B, LIME1, DOP1A, HAO2, EFNA2, ZZZ3, AKAP11, NEMF, ASIC3, SOX2, HOXB6, RPGRIP1L, MC5R,
PCCB, NUP93, ZNF8, TBX1, ATP6AP2, FNBP4, EXOC7, DDX28, KLHL12, ERBB3, ULK4, CMAHP, HDAC9, ADARB2, SERPINB8, PARP4, QTGAL, MTAP, KRT34, CYB5R2, ADSS2, TRIM46, NUP133, POLR1E, H2AJ,
E2F6, SEMA4F, PDCD6, TRABD, NCKAP1L, POLG2, MCOLN1, WRN, TACR1, GNAT2, TOM1, ATR, PARP1, PABPC1, IL22, B2M, SLC26A10P, PNPO, PNPLA3, STX10, BFAR, OGFRL1, FANCF, TASP1, GFOD1,
DDX31, C5orf22, TRAP1, MDFIC, HLA-C, ZNF430, RFX1, ATP1A3, MAS1, RPL4, ROBO3, CAMK1G, TRHR, RGSL1, OR2S2, DPH5, SLC19A4P, ITIH4, EFCAB11, FGF9, FGF1, PRPF39, DKK1, TTC13, NOL3,
IFI44L, FAAP24, PITPNB, KHDC4, MTNR1A, TNR, BFSP2, M6PR, CHTOP, TUB, EMILIN2, MRPS12, UBFD1, RPS6KA6, C14orf93, SLC2A9, TOX4, SERBP1, LOC100093698, LRRC14, RNF220, RNF13, GHRHR, C11orf58, CSN2

Down-regulated or lower (300):
PGK2, PLEKHH3, GNAT1, DNPEP, SCGN, KPNA3, NUDT7, PSMD12, FOXL1, PIP4K2C, RND1, UBQLN3, LATS1, TMEM147, PGAP6, SCPEP1, SCAND2P, LIMK1, UBTF, CPLX2, NELL1, SLC29A3, AREL1, CAND2, C17orf75,
PDHA2, POGLUT1, CPT1A, ETFB, RDH5, VAMP4, RECQL5, MCUR1, ANKS1B, ZNF212, CRHR2, KIAA0040, HOXC5, FOXD3, GRN, SH3BP1, TMEM106C, EGF, DLX6, IL33, LOC57399, KPNA5, RREB1, NPAS2, TRAFD1,
ZMYND11, ADAMTS7, GRHPR, TBC1D2B, PSKH1, POU3F4, PLA2G7, PIK3R2, CDH20, GLP2R, STIM1, PSMA2, CCDC181, TONSL, NEK1, ZPR1P1, RBM17, CDHR5, SCNN1G, NEU3, NSD1, ADAM20, F2RL2, DSTYK, LOC100128640,
WIZ, ITGA5, ALG3, FAM89B, AOC3, OPRD1, ALG6, CRMP1, ZFPL1, NSL1, REST, ATXN2L, PTPN1, NCOA6, WDR55, SLC11A2, BCAP29, TP53BP2, LRCH1, LHPP, IFNA6, DDO, BMP6, DLGAP4, GCC2,
FBXO3, KPNA6, IQSEC2, GCNT4, ZSCAN12, KRT37, TTC9, PEX14, CD1A, MRPL44, DDX23, AIPL1, C10orf88, ELF1, OTUD7B, PRCP, TNFRSF4, GMEB2, TLE1, TPCN1, CHAF1B, TBC1D30, TMEM184B, CNPY2, ZNF764,
BRDT, WRAP73, ZWINT, RAB6B, NR2C2, ATP8B3, CORO7, HNF1A, COX7B, MVP, OR3A2, GPAA1, H4C8, BTG3, SSTR3, BTNL3, LBX1, VSX1, BBS9, PALB2, ALX3, FGF8, CETN1, ATF5, OR10H3,
HAND2, TWNK, MAPKAPK3, DAGLA, TTC21B, KIF5C, STXBP6, TNS4, SLC19A3, PRKD2, ADCYAP1, WNT7A, CYLD, SLC44A1, ENDOU, TXLNA, SIK2, GPR135, LYL1, PKD2L1, CACNA1S, SART3, CYREN, PKLR, ZNF248,
SCMH1, SORBS1, KDM4B, RNF32, CORO2A, NECTIN2, TCP11, CLCN3, PARVB, ZSCAN32, COL5A3, LINC00588, MINDY2, CHGA, JUNB, NPPC, DUSP2, CFAP46, ZGPAT, NCOR2, G3BP2, BTRC, CDKL5, GNPDA1, FSTL3,
NCF1C, POMZP3, ACSL1, ZNF702P, ADNP, ARNT, CCL24, CNGB1, COG2, COLQ, TOP3A, IL23A, ADAM18, SSBP3, RASSF2, EIF1B, GNA11, PIWIL2, PARM1, RPL41, DYRK4, EPB41L1, SPIN1, PRDM16, CLEC1B,
ADCY8, HECW1, PSMD9, MYO1A, SPON1, LOC730101, RAX, HEYL, PUS7, UIMC1, CLSTN3, LAMA3, FOXA2, CLDN4, UNC13A, GRIN2C, TNFSF4, CAVIN1, RND3, RETN, SLC12A4, SNRNP25, GPR132, TUBG1, PBX2,
DDX17, EXT2, H3C12, NPHP4, SOX1, UTP3, CACNG5, DGKQ, MID1IP1, FAM13B, DRD3, HLA-DRB6, ZMPSTE24, DPY19L1, CACNA2D1, SNTA1, ACVR1B, GPR153, KDM4D, RFX3, POM121L9P, ADAMTSL2, AKAP17A, CLCC1, KDM3B,
LDHAL6B, SCLY, PEX6, MYLK3, CHRNA4, EIF1AY, CYLC2, HTR2C, SPATS2, ITPK1, TMEM183A, IRAG2, DNAJC16, MMP24, NR2F6, EMSY, CENPC, CCDC33, IL3RA, KAZN, FAM168B, ATOSB, NADSYN1, H2AP, RALGDS

Gene list: GRK6 knockdown 96h HT29
